Organism: Homo sapiens
Source: Enrichr library Sciplex Drug Perturbation Signatures 2025
Set type: genes differentially expressed after treatment with a drug or compound
Resource: https://jaspar.elixir.no/

Up-regulated or higher (499):
ABCC1, ABCC2, ABHD12, ABHD2, ABLIM1, ABTB3, ACACA, ACTN1, ACTN4, ACTR3, ADGRV1, AFF1, AGO2, AGR2, AGTPBP1, AIMP1, AKR1C1, AKR1C2, AKR1C3, ALDH18A1, ALDH1A1, ALDH3A1, ALDH3B1, ALMS1, ANKFY1,
ANKLE2, ANLN, ANXA1, ANXA11, API5, APTX, ARHGAP11B, ASCC3, ASPH, ASPM, ATM, ATP13A2, ATP2B1, ATP6V0A1, ATP6V1A, ATRX, ATXN2, AVL9, BCL9L, BICD1, BLM, BRCA1, BRI3BP, BRIP1, BRWD3,
BTBD7, BUB1, CAAP1, CADM2, CALM2, CALR, CALU, CANX, CASP8, CBX5, CCDC142, CCDC47, CD81, CDC25C, CELF1, CELSR1, CENPE, CENPF, CENPP, CEP128, CEP350, CHCHD2, CHD1, CHD4, CHML,
CIP2A, CKAP2, CKAP5, CLDN2, CLIP1, CLN6, CLTC, CLU, CMTM4, COG7, CORO1C, COX4I1, COX7A2L, COX8A, CPNE3, CREBBP, CRIM1, CSE1L, CSNK2A2, CTCF, CXXC5, CYBA, DAG1, DBF4B, DCAF7,
DCBLD2, DCC, DCLRE1C, DCP1A, DDX27, DEPDC1B, DHX29, DHX34, DIAPH3, DIP2B, DLG1, DNAJC1, DNAJC7, DNMT1, DOCK1, DPP8, DSCAM, DSG2, DTX2, DYRK1A, ECT2, EGFR, EIF2S3, EIF3D, EIF3E,
EIF4A1, EIF4G1, ELMOD3, ENAH, ENOX2, EPAS1, EPB41L1, EPB41L4A, EPRS1, ERGIC3, ERH, ERMP1, EVL, EXOC4, EXT1, FADS2, FAM13A, FAM222B, FANCA, FAT1, FDPS, FGB, FKBP4, FLNA, FLNB,
FMN1, FOXRED2, FRAS1, FTH1, FTL, GABRB3, GALNT15, GGNBP2, GINS1, GLI2, GNA11, GNAQ, GNPDA1, GOLGA1, GPATCH2, GPC1, GPC6, GPHN, GRB2, GSK3B, GSPT1, H3-3B, HACD3, HCFC1, HECTD1,
HERC2, HERC4, HIBADH, HNRNPA2B1, HNRNPC, HNRNPL, HNRNPU, HSD17B12, HSDL2, HSP90AA1, HSP90AB1, HSPD1, HSPH1, HUWE1, IDH3B, IGF1R, IGF2BP1, IGSF11, IL1R1, ILF3, IMMP2L, INF2, INTS8, INVS, IPO7,
IREB2, IST1, ITCH, ITGB1, ITM2B, IWS1, JAK1, JARID2, JMY, KDM6A, KIAA0232, KIF14, KIF18A, KIF18B, KIF21A, KIF24, KIF4A, KLHL5, KMT2C, KMT2E, KNL1, KNTC1, KPNB1, KRT18, KRT8,
KRT81, KYNU, LARP4B, LATS1, LATS2, LGALS1, LIMCH1, LIMS1, LIN9, LRCH3, LRIF1, LRIG1, LRP6, LRRC23, MACF1, MAGI3, MAGT1, MAP2K5, MAP3K13, MAP7D1, MAST2, MBD5, MBOAT7, MCM4, MCPH1,
MED12, MEGF9, MELK, MGST1, MGST3, MKI67, MLEC, MORC3, MRPL1, MRTFB, MSI2, MTCL2, MTIF2, MTUS1, MUC5AC, MUC5B, MYO10, MYO1B, MYO1E, MYO5C, MYO9A, NAA20, NAMPT, NARS2, NAT8,
NBDY, NCAPD2, NCAPG2, NCKAP1, NCLN, NDUFB11, NEB, NEDD4L, NEO1, NFIA, NFIB, NIPSNAP2, NLN, NMT2, NR2C2, NR2F2, NR3C1, NRCAM, NRP1, NSD1, NSD2, NTRK3, NUCKS1, NUP107, NUP153,
NUP155, NUP88, NUP98, NUSAP1, OAZ1, OPA3, PARD3, PARN, PARVB, PCDHB16, PCGF5, PCSK5, PCSK6, PDE10A, PDE3A, PDE4B, PDE7B, PDIA3, PDIA6, PDS5A, PEBP1, PFN1, PHF14, PHF20L1, PHF3,
PHGDH, PIBF1, PICALM, PIGB, PIK3C2A, PM20D1, PMS1, POLK, POLN, POLR2L, POTEF, PPFIA1, PPP3CA, PRAG1, PRDX1, PRICKLE1, PRIM2, PRKD1, PRKDC, PROCR, PRR11, PRRC2B, PRRC2C, PRSS23, PRSS3,
PSMD1, PSME4, PTGES3, PTRH2, QARS1, QSER1, RAB10, RABGAP1, RAD51B, RASAL2, RBBP6, RBBP7, RBL1, RBM47, RBMS1, RFX3, RHOQ, RNF114, RNF168, RNF217, RNFT2, RNPS1, ROCK2, RPL27, RPL3,
RPL32, RPL37, RPL38, RPL39, RPL5, RPL7, RPLP0, RPLP2, RPN1, RPN2, RPS11, RPS2, RPS20, RPS23, RPS3, RPS6, RPS6KA3, RPUSD3, RRBP1, RTN3, RTN4, S100A10, S100PBP, SAMD4B, SCAMP2,
SCAPER, SEC23IP, SEPTIN9, SERP1, SGO2, SLC23A1, SLC25A3, SLC38A1, SLC3A2, SLC45A4, SLC7A11, SLC7A7, SMC4, SMYD4, SNRNP40, SNRPA, SNX24, SNX5, SPAG1, SPAST, SPATA17, SPTLC2, SRC, SRRM2, SSH2,
STK10, STK32B, STK4, STRN3, SUGP2, SUPT16H, SYNE2, SYNGAP1, TAF3, TANK, TBC1D14, TBC1D16, TBC1D5, TBL1X, TEAD1, TESC, TFDP2, TGOLN2, TIAL1, TKT, TLN2, TM4SF1, TM4SF20, TM4SF4, TMCC1,
TMEM123, TMEM131, TMEM65, TMOD3, TNFRSF10A, TNRC18, TNRC6A, TOP1, TOP2A, TPT1, TPX2, TRA2A, TUBA1B, TUBB, TUBB4B, TUFM, TXNRD1, UBE2H, UBE2I, UBL4A, UBR4, USP33, USP37, UTRN, VCP,
VEZT, VKORC1, VKORC1L1, VTI1A, WDFY3, WDPCP, WDR20, WDR62, WWC1, WWP2, XRCC2, XRN1, YTHDC2, YWHAB, YWHAE, ZC3H13, ZC3H14, ZCCHC9, ZER1, ZFAND3, ZFAND5, ZFHX3, ZMIZ1, ZRANB3

Down-regulated or lower (500):
POGZ, USP8, ANKRD17, GPCPD1, USP36, GINM1, BCAS3, KIAA1958, RB1CC1, ARHGAP18, KIF13A, FAM177A1, CAMK1D, DOCK5, AMFR, EGLN1, HDAC8, UBB, YME1L1, PTK2, NR6A1, STIM2, KIAA0319L, THSD7A, SEZ6L2,
PHB2, DNAH14, RBM20, CTSL, ACACB, PMEPA1, MAP2K4, SCARB1, RNF19A, SIRT1, SLTM, PRPF8, OSBPL10, MDM2, GOLM1, CRTC3, FCGBP, PPP6R1, GPATCH2L, TPI1, SMIM44, NFAT5, CCDC91, CYSTM1, YIPF5,
IGF2BP2, TNPO2, SH3D19, PPP4R3B, TFPI, SYT17, SNX4, GPX2, ARMH3, CACNA1D, HGSNAT, LTBR, VAV3, CUL5, GOLGB1, SEMA3C, FOXP1, PPP1R13B, CORO2A, TTC8, SUPT6H, HIPK2, MPG, ARHGAP5, NEDD4,
SECISBP2, SLC39A11, STK39, CP, PARP4, TPM1, PAPSS2, MAGI2, SEC13, GOLIM4, HM13, RPL23A, CNTNAP3B, OSGIN2, TTC28, ZNF280D, PRKAR2A, TCF25, RARRES1, LRMDA, RABGAP1L, PCED1B, SIRT2, RIC8B, GCC2,
PPP2R2A, TCF7L2, DNMT3A, COL4A5, RAP1B, GATAD2B, SQSTM1, NFX1, GIPC1, PDK4, DSTN, NQO1, GRAMD1A, KIFC3, VPS54, KMT5B, LLGL2, XPO6, FGD6, ZMYM2, UBR5, IGFBP4, RPS12, TNS3, ZNF638,
TMBIM6, LUZP1, ATP1B1, THRB, IDE, S100A11, CMSS1, STAT3, HEATR5A, APP, WWOX, EPB41, GPATCH8, ARHGAP26, CLIP2, CHID1, METTL8, AAK1, ITGB5, KLHL42, WIPF2, MZT2B, SERPINE1, VMP1, ZSWIM7,
NAP1L1, NCOR1, PIP4K2A, CACNG8, IRS1, SIPA1L3, KANK1, COL4A4, UNC13A, CASC3, MRTFA, MYRF, ANXA2, SNTB2, EZR, HBP1, PSMC4, SSR2, PSMD2, RGS17, AURKAIP1, BRD4, KDELR1, IGF2BP3, NSMCE2,
RIN2, MAP1B, CEP95, TPD52, PLD3, FNDC3A, GCN1, HIP1, RPH3AL, NRG1, CCSER2, SRSF10, NIBAN2, DGCR2, PPM1G, SRSF11, TBL1XR1, NR1D2, AGAP1, SEC63, NTN4, URI1, SLC35F3, MPHOSPH10, FRMD5,
CTSB, DOCK4, SBF2, RC3H1, PTGR1, DENND5A, CDC25B, TNKS, NAE1, BAZ1B, AKAP12, LIMD1, CNKSR3, CCDC12, GPRC5A, ZCCHC7, RPS6KB1, SCN9A, TAOK3, PLAUR, STXBP5, GNAS, MEGF8, ANXA4, CACNA2D1,
PRKCSH, PGM2L1, LUC7L3, MLXIP, JUP, AKT3, RNF220, ARHGEF28, LONP2, USP34, TAOK1, SH3PXD2A, TMEM205, PSEN1, DLGAP3, ARL15, PTGES2, FGFR1, PIP5K1A, PKM, AREL1, YWHAZ, CEACAM6, SLC16A4, THADA,
RPL7A, ZBTB7A, MAML3, EBF1, TOB2, DHRS3, MGAT5, COG4, PLEC, SEC23A, S100A4, GRAMD1B, PNPT1, RPS16, ERGIC1, MBTD1, ARID4B, PLEKHH2, RDX, CWC27, SMAD3, AK1, MYBBP1A, NRDC, THSD4,
RORA, MRPS34, FER, TACC1, ITGA3, P4HB, LTBP1, KDM1A, TMEM51, RILPL1, ANXA13, WDR44, CD46, NPAS2, AQR, DGLUCY, PPP1CA, UNK, TNS4, PLCB1, RHPN2, SCFD1, NCOA3, FBXO11, MGLL,
FAM168B, CEP170, CDKL5, MICU2, PSD3, STX8, GALNT10, TMED10, LPP, SKIL, GLS2, TBC1D8, MVP, COBL, ARID1A, EML4, RAB31, BIRC6, CAMKMT, NFATC3, SCAF8, EHBP1, AKR1B1, PDLIM5, TBC1D4,
BTBD1, SLMAP, CDC50A, UBE2B, GAPDH, TOP6BL, SFMBT2, EPS8, LUC7L, GCFC2, DENND1B, ETFA, PDXDC1, CNTNAP3, FOSL1, CYP20A1, ETF1, CRTAC1, RNF145, CTNNA1, EIF2S1, NUMB, ZNF3, MAN2C1, RB1,
FBXL17, ZKSCAN1, MAPK6, USP3, REV3L, SFI1, CYP24A1, BMPR1A, ETV6, ERC1, CENPB, MINDY2, RSRP1, ST6GAL2, TADA2A, MYADM, ABCC3, ARID1B, PAPPA, EEF2, MCTP1, DDX17, CHST11, ACBD3, PACS1,
TRIO, TACC2, SMOX, RND1, FBXO17, SRPK1, PTPN12, CAMTA1, POU2F1, KRT7, GON4L, RAP1GAP2, CNNM1, TSPAN14, CSGALNACT1, SLC38A2, GOLM2, ACOX1, PLCB4, FAM107B, STK24, PALLD, MLPH, SDC1, ZNF146,
PBRM1, DGKD, NOSTRIN, UBE2O, RERE, TUBB6, OXSR1, BAIAP2L1, KLF5, RAPH1, AKAP1, CAPZA2, TENT2, TFDP1, FNDC3B, CNOT4, SMAD2, DYNC1H1, SERINC5, BHLHE40, PIKFYVE, PDE1C, NT5C2, GALNT11, MAD1L1,
PDE8A, KEAP1, PPIB, NFE2L2, EDARADD, RASSF3, FYCO1, DDX42, USP42, GDNF, REST, SPG11, ZNF609, AKAP13, CDKAL1, ZNF652, CST3, CNTN1, ALDH7A1, ARHGDIA, MINK1, CHKA, MON2, SLC35F5, STEAP2,
ESYT2, BRAF, MORF4L1, ATE1, EXOC6, AP3D1, ADGRE5, SLC35B4, RSF1, TOP3A, PTPRK, UNC5D, RAPGEF1, PTPRJ, ECE1, SEM1, SRP54, AUTS2, UBAP2, PUM2, CUX1, FOXK1, PDCD6IP, BMPR1B, AP2A2,
ZMYND8, BCAR1, PPP6C, RAB6A, GATAD2A, RRAS2, SLC12A2, OPHN1, PRKCA, ABTB2, PDE4D, AP1G1, EVA1C, TPM4, RPS27A, RREB1, PKN1, P3H2, FBXL20, ABI1, LPGAT1, TMEM87A, ITSN2, ITGA2, ZNF532

Set: A549 TANESPIMYCIN 10NM 24H
